Set: LJP005 HS578T 3H-SU-11274-10
Species: Homo sapiens
Database: Enrichr library LINCS L1000 Chem Pert
Set type: genes differentially expressed after treatment with a drug or compound
Resource: https://clue.io/

Up-regulated or higher (30):
EFNB2, TBX2, TRIB2, ITM2C, MAN2B1, MDK, HSD17B11, ADIRF, THAP11, METRN, CSNK2A2, DDIT4, SPATA20, MUC4, PXMP2, ECHDC2, IGKV4-1, HSPA6, H2BC12, CDC25B, LAMA4, RALGDS, TMT1A, ABHD4, SLC2A5,
SLC1A4, VEGFA, PAN2, CD44, HOXA5

Down-regulated or lower (35):
CYP27B1, DMD, RDX, CCND2, TSPAN4, CCL2, DSP, TRPS1, F2RL1, SERPINB2, CCL20, OGN, ADRB2, EDN1, FLRT2, CCN2, RAD21, RBM47, AREG, CXCL8, H2AZ2, AOX1, NFKBIA, MAFF, ARHGDIB,
LDLR, EGR3, IFI27, CCN1, SCGB2A2, COPA, SEMA3C, RFTN1, JUN, IARS2
